Organism: Homo sapiens
Source: Enrichr library LINCS L1000 Chem Pert
Set type: genes differentially expressed after treatment with a drug or compound
Resource: https://clue.io/

Up-regulated or higher (88):
- XBP1 (X-box binding protein 1)
- IGLJ3 (immunoglobulin lambda joining 3)
- CRELD2 (CRELD disulfide isomerase 2)
- APBB2 (amyloid beta precursor protein binding family B member 2)
- FGFR2 (fibroblast growth factor receptor 2)
- TSC22D3 (TSC22 domain family member 3)
- TNFAIP3 (TNF alpha induced protein 3)
- SLC2A3 (solute carrier family 2 member 3)
- IGKV1-5 (immunoglobulin kappa variable 1-5)
- COTL1 (coactosin like F-actin binding protein 1)
- RGS1 (regulator of G protein signaling 1)
- OLFML3 (olfactomedin like 3)
- DNAJB9 (DnaJ heat shock protein family (Hsp40) member B9)
- CRISPLD2 (cysteine rich secretory protein LCCL domain containing 2)
- CYP3A5 (cytochrome P450 family 3 subfamily A member 5)
- HSPA5 (heat shock protein family A (Hsp70) member 5)
- DDIT3 (DNA damage inducible transcript 3)
- SEMA3C (semaphorin 3C)
- GUSBP11 (GUSB pseudogene 11)
- IGHM (immunoglobulin heavy constant mu)
- CD55 (CD55 molecule (Cromer blood group))
- JCHAIN (joining chain of multimeric IgA and IgM)
- NR4A2 (nuclear receptor subfamily 4 group A member 2)
- SLC38A2 (solute carrier family 38 member 2)
- DDIT4 (DNA damage inducible transcript 4)
- CLDN18 (claudin 18)
- SLC39A14 (solute carrier family 39 member 14)
- HERPUD1 (homocysteine inducible ER protein with ubiquitin like domain 1)
- SLC7A5 (solute carrier family 7 member 5)
- TIAM1 (TIAM Rac1 associated GEF 1)
- CHIC2 (cysteine rich hydrophobic domain 2)
- HMOX1 (heme oxygenase 1)
- SDF2L1 (stromal cell derived factor 2 like 1)
- MTHFD2 (methylenetetrahydrofolate dehydrogenase (NADP+ dependent) 2, methenyltetrahydrofolate cyclohydrolase)
- ZNF331 (zinc finger protein 331)
- PEG3 (paternally expressed 3)
- IGLV2-23 (immunoglobulin lambda variable 2-23)
- CTSE (cathepsin E)
- PEG10 (paternally expressed 10)
- RPS4Y1 (ribosomal protein S4 Y-linked 1)
- TCF7L2 (transcription factor 7 like 2)
- HMGCS1 (3-hydroxy-3-methylglutaryl-CoA synthase 1)
- NFKBIA (NFKB inhibitor alpha)
- IFRD1 (interferon related developmental regulator 1)
- SLC7A1 (solute carrier family 7 member 1)
- MANF (mesencephalic astrocyte derived neurotrophic factor)
- IGLV3-19 (immunoglobulin lambda variable 3-19)
- HYOU1 (hypoxia up-regulated 1)
- SLPI (secretory leukocyte peptidase inhibitor)
- PLK2 (polo like kinase 2)
- NEFL (neurofilament light chain)
- AKAP17A (A-kinase anchoring protein 17A)
- NR4A3 (nuclear receptor subfamily 4 group A member 3)
- DNAJB1 (DnaJ heat shock protein family (Hsp40) member B1)
- ASNS (asparagine synthetase (glutamine-hydrolyzing))
- PPIB (peptidylprolyl isomerase B)
- SGK1 (serum/glucocorticoid regulated kinase 1)
- ARHGEF2 (Rho/Rac guanine nucleotide exchange factor 2)
- HCAR3 (hydroxycarboxylic acid receptor 3)
- CEBPB (CCAAT enhancer binding protein beta)
- ACSL1 (acyl-CoA synthetase long chain family member 1)
- OBSL1 (obscurin like cytoskeletal adaptor 1)
- DLK1 (delta like non-canonical Notch ligand 1)
- CANX (calnexin)
- IGLL3P (immunoglobulin lambda like polypeptide 3, pseudogene)
- IER5 (immediate early response 5)
- FOLR1 (folate receptor alpha)
- CHAC1 (ChaC glutathione specific gamma-glutamylcyclotransferase 1)
- DCN (decorin)
- AKAP13 (A-kinase anchoring protein 13)
- FKBP11 (FKBP prolyl isomerase 11)
- HSPH1 (heat shock protein family H (Hsp110) member 1)
- PSAT1 (phosphoserine aminotransferase 1)
- CDKN1A (cyclin dependent kinase inhibitor 1A)
- CAPN6 (calpain 6)
- BAG3 (BAG cochaperone 3)
- INHBE (inhibin subunit beta E)
- HSPA1A (heat shock protein family A (Hsp70) member 1A)
- ANXA10 (annexin A10)
- BHLHE40 (basic helix-loop-helix family member e40)
- IGKC (immunoglobulin kappa constant)
- RGCC (regulator of cell cycle)
- HSP90B1 (heat shock protein 90 beta family member 1)
- MAN1A1 (mannosidase alpha class 1A member 1)
- HSPA6 (heat shock protein family A (Hsp70) member 6)
- IGL (immunoglobulin lambda locus)
- ATF4 (activating transcription factor 4)
- EFEMP1 (EGF-like fibulin extracellular matrix protein 1)

Down-regulated or lower (38):
- IFITM1 (interferon induced transmembrane protein 1)
- SDC2 (syndecan 2)
- MAP7 (microtubule associated protein 7)
- CRIP1 (cysteine rich protein 1)
- ITGA4 (integrin subunit alpha 4)
- ASPH (aspartate beta-hydroxylase)
- SF3A2 (splicing factor 3a subunit 2)
- AGR2 (anterior gradient 2, protein disulphide isomerase family member)
- NRN1 (neuritin 1)
- CCN3 (cellular communication network factor 3)
- GRB14 (growth factor receptor bound protein 14)
- TNC (tenascin C)
- DKK3 (dickkopf Wnt signaling pathway inhibitor 3)
- CP (ceruloplasmin)
- NPC2 (NPC intracellular cholesterol transporter 2)
- AREG (amphiregulin)
- IGF2BP3 (insulin like growth factor 2 mRNA binding protein 3)
- BMP4 (bone morphogenetic protein 4)
- SELENOP (selenoprotein P)
- FRZB (frizzled related protein)
- SLC26A3 (solute carrier family 26 member 3)
- ALCAM (activated leukocyte cell adhesion molecule)
- HES1 (hes family bHLH transcription factor 1)
- HTATIP2 (HIV-1 Tat interactive protein 2)
- SPDEF (SAM pointed domain containing ETS transcription factor)
- TIPARP (TCDD inducible poly(ADP-ribose) polymerase)
- LDHB (lactate dehydrogenase B)
- LY75 (lymphocyte antigen 75)
- ICAM3 (intercellular adhesion molecule 3)
- EREG (epiregulin)
- SLC1A1 (solute carrier family 1 member 1)
- HNRNPL (heterogeneous nuclear ribonucleoprotein L)
- HOXA10 (homeobox A10)
- VGLL4 (vestigial like family member 4)
- GBP1 (guanylate binding protein 1)
- CNTNAP2 (contactin associated protein 2)
- PLA2G2A (phospholipase A2 group IIA)
- KHDRBS3 (KH RNA binding domain containing, signal transduction associated 3)

Gene list: LJP005 MDAMB231 3H-geldanamycin-10
